Organism: Homo sapiens
Source: CM4AI KOLF21J CRISPRi Gene Perturbation Atlas, Harmonizome

Up-regulated genes (230):
ABCA12, ACBD7, ADAM18, ADAM21, AFG1L, AGA, AKR1C4, AKR7L, ALDH3A1, ALG10B, AMER2, ANKRD40CL, ANKS4B, ANXA10, AOC1, APIP, APOF, ARG1, ARL14EPL, ASB5, ATP5MGL, B3GNT4, BAAT, BCCIP, BHLHA9,
BOP1, BTBD16, C10orf67, C1QL2, CACNA1S, CADM3, CAPN14, CCDC170, CD274, CD300A, CD34, CDH17, CDH18, CDK20, CEACAM16, CELF3, CERT1, CFHR2, CFP, CGN, CHST5, CLDN22, CLEC4A, CLIC5, CNTN6,
COQ10A, CPA2, CPHXL, CSH1, CXorf58, CYP2C19, CYP2D6, DCAF8L2, DHX37, DIO1, DNAAF6, DNAJB6, DNAJC22, DOK2, DPPA3, EIF2B1, ENGASE, ENTHD1, ESX1, ETV7, FAM161B, FBXL17, FBXO4, FBXO40, FBXO48,
FETUB, FGF9, GALNT15, GAPDH, GARRE1, GC, GH2, GJC2, GJD2, GLOD5, GOLGA8J, GPRC5D, GRIN3A, HAGH, HAMP, HAUS7, HBG2, HTR2A, IFIT1B, IHO1, IL17B, IL1B, IMPG1, KCNA5, KIAA1755,
LAMB4, LAMTOR4, LAX1, LCN12, LGALS12, LIPC, LIPK, LRP5, LRRC32, LRRIQ4, LVRN, MAG, MAGEE2, MATR3, MCCD1, MED8, MGAM2, MLPH, MMADHC, MPPED2, MS4A5, MUC22, MYPN, NACA2, NCSTN,
NKPD1, NLRP1, NMUR1, NPR2, NRBP2, NUTM2A, NXPE4, OLFM4, OOSP1, OR13A1, OR14J1, OR2A14, OR51B5, OR52N2, OR6A2, OR6J1, OR8D4, OSBP, OSGIN1, OTOF, OVOL3, PASD1, PCDHGB4, PGA5, PKP1,
PLAAT4, PLIN3, PMP2, POLR1F, POU2AF1, PRDX3, PRRT1B, PRRX1, PTGS1, RAB34, RAET1G, RBBP8NL, REC8, REEP2, REEP4, RGSL1, RNF113B, RPRD1A, RPS15, RPS19, RRAD, RSPH6A, RTN2, RUSF1, SAG,
SCGB1A1, SCNN1G, SCT, SDR16C5, SEC22B, SELPLG, SENP1, SERPINB3, SLAMF1, SLC11A1, SLC36A2, SLC36A3, SLC51B, SLC6A13, SMPD1, SMPX, SNIP1, SOSTDC1, SPAM1, SPATA32, SPRR2F, SPTBN1, SRL, SRSF4, STX11,
SUCLG1, SUFU, SUN3, SUSD2, TCAP, TCF23, TCHH, TDO2, TEX19, TEX264, TM4SF5, TMIGD1, TNRC6A, TPPP2, TTBK1, TTLL13, TTR, TUBB8, UNCX, URAD, UTP23, VMP1, WDFY3, WDR49, XKR3,
ZC3H4, ZFP92, ZNF132, ZNF214, ZNF777

Silenced gene: H1-10
